BRD-K21203629
Homo sapiens, Harmonizome dataset LINCS L1000 CMAP Chemical Perturbation Consensus Signatures

Set type: small molecule perturbation
Association: gene-small molecule associations by differential expression of gene following small molecule perturbation
Measurement: gene expression by L1000 assay

Increased expression (205):
RAP1GAP, NAGA, RPS6KA1, FYN, CD72, ACTR1A, HMCES, ECHS1, TIMP2, CAND2, RTN1, SERINC3, SDHAP1, CAMK1, HAGH, AK1, CTNS, ZDHHC3, DHTKD1, PCK1, BCAP31, CITED1, SMPD1, IP6K2, GSTT1,
MAP4K1, CPE, LUZP1, HDAC1, ANAPC5, OSR2, PLA2G15, MAPK3, TTC38, CLEC10A, CRTAC1, TRAFD1, SDHA, ATP6AP1, ASAH1, SIRT2, CLEC3B, HOXA5, NOSIP, PODXL2, ECH1, NDUFB11, CHUK, STXBP1, CLSTN3,
CNPPD1, PTPRA, PLEKHB2, SNX4, PTGDS, BLCAP, UNC119, CLN8, IFI6, IL1RAP, WDTC1, FBLN5, YPEL1, ATG9A, TM7SF2, KIF1B, PPP2R5A, NNAT, EIF4EBP2, TFPT, ACO2, GPR137B, YBX2, LANCL1, SDF2,
TAX1BP1, SNX6, TRIM62, RAB4B, GNAL, SUOX, ACSF2, UBE2L6, BCL7A, PPP1R7, PLA2G2A, ABCF3, SH3BGRL3, SERPINB6, TMEM9B, COPG1, SLC6A8, GLT8D2, KDM4D, MARK4, EIF2AK2, CCL2, WIPI2, YIPF1, DAB2,
PSMB9, CDS1, CST6, CPQ, PTPN6, B3GALT4, FOXO4, PIGT, NUP93, C1orf115, ARHGEF5, APOE, CTSW, MAP3K3, ZDHHC14, CSRP2, SLC25A20, HLA-F, MAGED2, STARD3, TMT1A, ALDH1A2, HLA-C, CIB2, VAMP3,
HSPB8, PCGF2, SCAMP3, PKIG, MARCHF2, PHYH, ACOT8, PTPRH, NUP88, CCND3, ASAP3, AAMDC, VASH2, GSDMB, SYNJ1, PRAF2, KANK3, MYCL, RASSF1, LGALS8, AGBL5, IFI35, FBXL15, VASH1, CDK5,
MAOB, MXRA7, RRAGC, FKBPL, VPS16, TCEA2, PSMD13, TMBIM6, TMEM106C, CD81, PALM, ATP6V1B1, DKFZP586I1420, TMUB2, PEBP1, KLRK1, SACM1L, TPST1, OLFML1, RETREG2, GHR, CTR9, DIABLO, CHST12, FBXO21,
CEP131, CYTH1, ETNK2, CEP112, SLC46A3, VPS41, ZNF329, LMBR1L, NECAB3, IRF7, HCFC2, LEPROTL1, LAMC3, ATP6V0E2, ACOT7, CDK19, BSCL2, SARAF, SLC7A10, VPS26A, YIPF3, TOMM70, CALHM2, PDZD7, IFT54,
HLA-G, RALY, ARMH3, ACTR6, APMAP

Decreased expression (172):
MYC KCNK5 EIF3J ZZZ3 CYB561 ADSS2 RREB1 RRS1 ZNF692 INTS3 IRAK3 CEBPB TAF9 SRRM1 NEDD4 LAMC1 TCERG1 ZNF804A VRK2 FUT8 ZFR NSMAF MS4A2 IL4R KCNA3
TNS3 SRSF7 MYO10 SIRPB1 MCFD2 GABRA5 IBTK KAT6B TCEA1 BID SMAD4 DENND4A CFLAR MST1R SLC2A1 ZC3H7A MGAT2 PALB2 MTHFS TSR1 ZNF512B CSF3R BAG2 PIK3R5 MYO5C
MGAM RDX MARCKS FDX1 RAD50 ZNF202 TGIF1 APOBEC3A MCM3AP-AS1 RPL39L IREB2 DUS4L RBM47 SLC7A11 MUS81 HMGA2 ADORA2B MORF4L1 CYREN IL12A GFPT1 WDR74 FAM216A LINC00115 ST3GAL6
CUL4A ZNHIT6 PHLDA1 PILRB KLHL9 SRP72 NOP10 ASPH TFDP1 CPSF7 DDX46 ANXA1 PUM2 UBE2E3 MLLT10 POLR3E AVEN EWSR1 ZNF239 DNAAF2 PUS7 MICAL2 RPS17 POLI KPNB1
SLCO4A1 EREG COA7 LRRC8D CADM1 PUM3 HINT1 STK4 LRFN4 PDGFC NEAT1 THUMPD2 MICALL1 AKAP17A DAZAP1 MAMLD1 CAAP1 NEMF CCL18 NEUROD6 HILPDA CFL1 RFX7 PAXIP1 FHL2
ADPRM NARS2 MAK16 WDR12 PAFAH1B1 SYNJ2 FPR2 EEF1B2 VEGFA KDM5B MELK ZNF141 OXSR1 SNRPE IVNS1ABP ELL PLAU SEC61B ICE2 PCGF3 EIF3E RSL1D1 RBFA TJP1 SREK1
MRPL46 ADAM8 DCTD ABCE1 VAV3 TOE1 FANCL PTPRJ EYA2 SEC63 UGGT2 SFPQ SLC25A37 PPCDC COA4 NSA2 EIF2S2 FNDC3B TRMT11 NCF2 OPRK1 AP4S1
